MGS881 Murine age44wk heart MuRF1 MuRF2 KO v WT E-MEXP-1321
Mus musculus, Enrichr library SysMyo Muscle Gene Sets

Study: E-MEXP-1321
Set type: genes differentially expressed in disease samples or models against controls
Resource: http://sys-myo.rhcloud.com/

Up-regulated or higher (6):
- Acta1 (actin alpha 1, skeletal muscle)
- Ankrd1 (ankyrin repeat domain 1)
- Dct (dopachrome tautomerase)
- Hspa1l (heat shock protein 1-like)
- Gck (glucokinase)
- Nppa (natriuretic peptide type A)
